CPC006 NCIH1836 6H-BRD-A36630025-0.35
Homo sapiens, Enrichr library LINCS L1000 Chem Pert

Set type: genes differentially expressed after treatment with a drug or compound
Resource: https://clue.io/

Up-regulated or higher (108):
ABRAXAS2, ACAT2, AK2, ALG6, AMHR2, AOX1, ARID5B, ARMC6, ARSD, ASB4, ATN1, ATOSB, ATP2B2, BCL7A, BNIP3, BTBD7, C11orf71, C6orf62, CACNA1I, CAST, CCNA2, CCND3, CD163, CD4, CDC14B,
CDC45, CELF2, CERS4, CHMP6, CLN5, CNPPD1, COLGALT2, COPZ2, CYP7B1, DCAF11, DNAJC22, DPM2, EDEM3, ENPP1, EPHX2, EPS8, ETNPPL, FAM234B, FBXL12, FKSG49, FNDC3B, FUBP1, GDF10, GHR, GNB1L,
GNRHR, GOLGA2, GRK6, GUF1, HSF4, HSPH1, HTR3A, HTR5A, IER3, IFT122, IGFBP1, IL16, ITGA10, ITGA6, KDM4A, KIF18B, KRT34, KRT38, LHCGR, MACF1, MAP3K3, MELK, MIS18A, MOG, NABP1,
NCK2, NOP14-AS1, NPBWR2, NPEPL1, NPRL3, NR4A3, NT5C, P2RY13, P2RY2, PAGR1, PCDH1, PKP3, PMP22, PPIB, PPP2R5D, PREPL, PTMA, PTN, RBCK1, RFC5, RPAIN, RTN3, SCP2, SHTN1, SLC35B1,
SNX11, SOS2, SUB1, SYK, TAPBPL, TNK2, TRMT13, ZNF430

Down-regulated or lower (104):
- BIRC2 (baculoviral IAP repeat containing 2)
- CCDC40 (coiled-coil domain 40 molecular ruler complex subunit)
- NUCB2 (nucleobindin 2)
- ARID4A (AT-rich interaction domain 4A)
- ATP6V0E1 (ATPase H+ transporting V0 subunit e1)
- ZKSCAN5 (zinc finger with KRAB and SCAN domains 5)
- IDUA (alpha-L-iduronidase)
- CASP10 (caspase 10)
- OXCT1 (3-oxoacid CoA-transferase 1)
- AKIRIN2-AS1
- CRHR2 (corticotropin releasing hormone receptor 2)
- CCDC33 (coiled-coil domain containing 33)
- CD1B (CD1b molecule)
- DHX38 (DEAH-box helicase 38)
- ZNF862 (zinc finger protein 862)
- BLK (BLK proto-oncogene, Src family tyrosine kinase)
- COA1 (cytochrome c oxidase assembly factor 1)
- NUDT21 (nudix hydrolase 21)
- NUP93 (nucleoporin 93)
- KIF14 (kinesin family member 14)
- ARID1A (AT-rich interaction domain 1A)
- LAGE3 (L antigen family member 3)
- TSLIG2 (tRNA splicing ligase complex subunit 2)
- CHML (CHM like Rab escort protein)
- GAR1 (GAR1 ribonucleoprotein)
- EGR4 (early growth response 4)
- CASP2 (caspase 2)
- CTSK (cathepsin K)
- ABCB6 (ATP binding cassette subfamily B member 6 (LAN blood group))
- GPATCH3 (G-patch domain containing 3)
- HNRNPH2 (heterogeneous nuclear ribonucleoprotein H2)
- DAXX (death domain associated protein)
- ATP6V1D (ATPase H+ transporting V1 subunit D)
- FBXW7 (F-box and WD repeat domain containing 7)
- GPER1 (G protein-coupled estrogen receptor 1)
- GFI1B (growth factor independent 1B transcriptional repressor)
- ITGB8 (integrin subunit beta 8)
- NALF2 (NALCN channel auxiliary factor 2)
- ARHGAP25 (Rho GTPase activating protein 25)
- GTF2A1 (general transcription factor IIA subunit 1)
- ATP5MJ (ATP synthase membrane subunit j)
- MFNG (MFNG O-fucosylpeptide 3-beta-N-acetylglucosaminyltransferase)
- PAICS (phosphoribosylaminoimidazole carboxylase and phosphoribosylaminoimidazolesuccinocarboxamide synthase)
- CES3 (carboxylesterase 3)
- ARHGAP1 (Rho GTPase activating protein 1)
- DPY19L2P2 (DPY19L2 pseudogene 2)
- CROCCP3 (CROCC pseudogene 3)
- CROCC (ciliary rootlet coiled-coil, rootletin)
- ACOT9 (acyl-CoA thioesterase 9)
- KCNQ2 (potassium voltage-gated channel subfamily Q member 2)
- ARMC8 (armadillo repeat containing 8)
- LSR (lipolysis stimulated lipoprotein receptor)
- DCP1A (decapping mRNA 1A)
- BABAM2 (BRISC and BRCA1 A complex member 2)
- NPAS1 (neuronal PAS domain protein 1)
- BTN3A1 (butyrophilin subfamily 3 member A1)
- MYL9 (myosin light chain 9)
- GPLD1 (glycosylphosphatidylinositol specific phospholipase D1)
- ANK3 (ankyrin 3)
- RITA1 (RBPJ interacting and tubulin associated 1)
- FOXO4 (forkhead box O4)
- AKR1A1 (aldo-keto reductase family 1 member A1)
- LLPH (LLP homolog, long-term synaptic facilitation factor)
- STAT5B (signal transducer and activator of transcription 5B)
- SNHG20 (small nucleolar RNA host gene 20)
- LINC01558 (long intergenic non-protein coding RNA 1558)
- POU2F1 (POU class 2 homeobox 1)
- ASF1A (anti-silencing function 1A histone chaperone)
- C2CD2L (C2CD2 like)
- CDC14A (cell division cycle 14A)
- APC2 (APC regulator of Wnt signaling pathway 2)
- CES1 (carboxylesterase 1)
- HES1 (hes family bHLH transcription factor 1)
- HPRT1 (hypoxanthine phosphoribosyltransferase 1)
- ATRX (ATRX chromatin remodeler)
- CRY2 (cryptochrome circadian regulator 2)
- CD86 (CD86 molecule)
- NRIP1 (nuclear receptor interacting protein 1)
- GTF2H3 (general transcription factor IIH subunit 3)
- ALPP (alkaline phosphatase, placental)
- CD84 (CD84 molecule)
- CENPS (centromere protein S)
- KLK13 (kallikrein related peptidase 13)
- DICER1 (dicer 1, ribonuclease III)
- CCNC (cyclin C)
- ARHGAP35 (Rho GTPase activating protein 35)
- CDKL5 (cyclin dependent kinase like 5)
- CDH18 (cadherin 18)
- HDGFL3 (HDGF like 3)
- EGR1 (early growth response 1)
- VPS28 (VPS28 subunit of ESCRT-I)
- ETFB (electron transfer flavoprotein subunit beta)
- F2RL1 (F2R like trypsin receptor 1)
- BIRC3 (baculoviral IAP repeat containing 3)
- CBLB (Cbl proto-oncogene B)
- CRK (CRK proto-oncogene, adaptor protein)
- TFDP1 (transcription factor Dp-1)
- AQP5 (aquaporin 5)
- CSTF1 (cleavage stimulation factor subunit 1)
- ARHGDIB (Rho GDP dissociation inhibitor beta)
- BAD (BCL2 associated agonist of cell death)
- DIP2A (DIP2 acetate--CoA ligase A)
- KNOP1 (lysine rich nucleolar protein 1)
- TP53BP2 (tumor protein p53 binding protein 2)
